Organism: Homo sapiens
Source: Harmonizome dataset CM4AI KOLF21J CRISPRi Gene Perturbation Atlas
Set type: gene perturbation
Association: gene-gene perturbation associations by differential expression of gene A following perturbation of gene B
Measurement: gene expression by RNA-seq

Increased expression (202):
ALOX15, OLIG3, LILRB4, FOLR3, SIGLEC7, LRG1, ASB12, SLC30A2, TNFSF18, OR2J3, ADTRP, IFI44L, IGFL2, CELF3, SPINK4, NANOS2, TMEM176A, CD163, UGT1A7, GFRA4, PECAM1, BRS3, ACY3, SPACA5, STEAP4,
OR56A5, FGF6, RNASE9, KRTAP12-1, HRG, REM1, GALR2, BMP3, RAPSN, ARPP21, SPP2, SLC28A3, KCNE1, PSCA, GSTM5, CRYGA, DSPP, LOC124900192, ST6GALNAC2, GPX6, TMPRSS6, IQCF3, ABCB11, PNPLA1, BLNK,
SBSN, AVPR1B, ERVW-1, RTL9, CIMIP2B, SPMIP7, DRC5, REELD1, DEFB109B, CLEC20A, DNAAF6, CALHM5, EXOC3L4, GJD2, DTHD1, ZNF436, LIPC, NKX3-2, KLF17, TBX20, PLVAP, GPR75, TUBA3D, MAGEB3, CHRD,
TCF23, PRR18, TPTE, AWAT2, TLR1, IL6, CBLN2, OR51B2, SIGLECL1, CHI3L2, EBLN1, NTN5, ACCSL, SUPT20HL1, HKDC1, APLNR, ZNF132, GPR62, FNDC8, ZNF366, TIGIT, F13B, KCNC2, ZMYND10, ELANE,
OR9A2, MAP3K19, COX7B2, P2RX6, TRIM55, CYS1, C8orf89, PSKH2, KLK15, C16orf78, SPATA9, ASB5, SPINK9, TF, FCRLB, PLA2G12B, SLC32A1, PSG9, NXF2B, GRAPL, CXorf58, ATP6V0D2, SLCO1C1, SLX1A, ISX,
BANF2, GCSAML, STRC, RAB7B, MYOZ2, GOLGA8N, NLRP5, AREG, CPN2, RTN4RL1, TBC1D28, ALOX15B, ORM2, RBBP8NL, SLC25A34, NUTM2F, DEFB135, POU4F2, OPTC, EPO, KCNA2, APOL3, CCDC166, NFIX, LBP,
NUP133, UBL7, RAB5B, KISS1R, PLAC8, CTRL, PRRX1, SPAG8, HHEX, TRAPPC12, NOS3, ZNF665, USP42, IQANK1, INIP, CCDC12, HSPG2, COQ7, MYCBPAP, MGAM, MYORG, MEI1, FTL, SCAND3, ITGA3,
CSGALNACT2, FBXO10, RUFY4, FAM151A, AGT, ST8SIA1, PDE3B, P2RY2, SIGLEC15, PLEKHA8, ZNF695, R3HDML, OSTN, MED27, PCBP2, LRRC17, NEDD8, ZNF559, PRR5, DNAJC25, MAPK9, WASHC1, SSBP3, COA4, AHNAK,
PLAU, TPM4

Decreased expression (107):
GRM6 HSD3B7 ATP2B3 ENPP4 HSPB2 FKBP6 SP100 LPAR5 RORC HCRTR1 SMYD1 GFI1B PTGER1 ASAH2 NXPE1 XCL1 GALR3 ATP1A4 PPBP SLC22A10 COX7A1 GPRC5A ADAM20 F3 SLC47A2
EFCAB9 EFCAB12 SCNN1D RIPPLY2 NSG2 GPR61 KLK4 AJM1 HLA-DMB LRRN4 FCER1G BCL2L10 CCM2 FGFR3 SLC12A7 UCK2 TFCP2L1 SLC19A3 TINCR COL6A6 POLG2 ACSM1 FANCA NACC1 SLC66A3
ZNF470 VMAC DUSP12 TMED7 SLC44A4 CDCA2 BOLA2B FUCA2 INTS15 UBQLN4 ZFP28 ZPBP UBXN7 AP5S1 IGSF22 ASF1B LTB4R CDCP1 KCTD21 CLCNKB RGPD5 ACE ZNF253 IKBKG CNTN2
F13A1 TXN2 UPF2 ZNF536 ACRBP LOC124904542 CNTNAP4 ZBTB20 PFKL GDAP2 CATSPERT POLG DDX47 CPLX2 HEATR1 AKIRIN2 MARK1 DEMA1 NR6A1 PDK2 UBTD2 EIF2B1 USP32 CROCC ZNF398
OGFOD2 PCDH18 CYP7B1 CLDN6 SLC35E4 DDX1 PAK4

Gene set: SERINC2
serine incorporator 2 (NCBI Entrez Gene Database, 347735)
